Organism: Homo sapiens
Source: Enrichr library LINCS L1000 Chem Pert
Set type: genes differentially expressed after treatment with a drug or compound
Resource: https://clue.io/

Up-regulated or higher (85):
ACAT2, ACSL3, ACTG2, ALDOC, ARMCX2, BEX1, BEX3, BEX4, BHLHE40, C1RL, CD44, CEACAM6, CEMIP, CES1, CFB, CHI3L1, CYFIP2, CYP51A1, DCLK1, DEFB1, DHCR24, DHCR7, DMD, DPYSL3, ELOVL6,
ERG28, FADS1, FADS2, FDFT1, FDPS, FNBP1, FZD7, GATA6, GDF15, GPC1, GPRC5B, GSPT2, HMGCR, HMGCS1, HSD17B7, IDI1, IGHM, IL4R, INHBA, INSIG1, KCNMA1, LDLR, LGALS8, LMO3, LSS,
MGLL, MSMO1, MSN, MTSS1, NEBL, PDGFD, PLAU, PLCB4, PON3, POSTN, PSMD10, PTGS1, PTGS2, RAB32, RPL31, SC5D, SCD, SCNN1A, SCRN1, SH3BGRL, SLC12A2, SLC2A10, SLC7A11, SQLE, STK39,
TCEAL9, TFF1, TFF3, TIMP1, TM4SF1, TMEM135, TOX3, TUBA1A, TUBB2A, ZNF91

Down-regulated or lower (42):
NCAPH TOB1 IGF1R FANCI CYBA GATA2 P2RY14 ID3 CENPU CDK1 S100A7 MCM10 PRIM1 LOC100505650 SIK1 RFC2 BACE2 MKI67 CCNA2 TMPO TPD52L1 RRM2 ATP1B1 DNTT LGALS3
WASHC4 SLC7A5 DHRS2 UBE2C CCNB2 HSPA8 POLE2 DSP ATAD2 CCNE2 CDCA4 LTF H2AX TACSTD2 E2F8 TRIP13 GATA3

Set: LJP006 LNCAP 24H-saracatinib-10
